Organism: Homo sapiens
Source: Enrichr library LINCS L1000 Chem Pert
Set type: genes differentially expressed after treatment with a drug or compound
Resource: https://clue.io/

Up-regulated or higher (81):
AAMDC, ABCC3, ACTG2, ACTN1, AGTR1, ALG8, AMDHD2, BCL6, C14orf132, CAST, CD55, CEACAM6, CFD, CHPT1, CLNS1A, CNN1, CP, CXCL12, CYFIP2, DES, DHCR7, DIPK1A, EFHD1, FBLN5, FGF13,
FOXG1, FOXO4, GAB2, GSN, HEPH, HGF, IDS, IGFBP5, IGL, LDLRAD4, LGALS3, MAN1A1, MAN2B1, MAOB, MBNL2, ME1, MVP, MXI1, MYH11, NEBL, NRIP1, OLFM4, OSR2, PAK1, PALLD,
PAPSS2, PCMTD2, PDGFRA, PID1, PKM, PLAT, PLK2, RARRES1, S100P, SAMD4A, SCD, SERPINA5, SFRP1, SLC2A3, SLC39A6, SPON1, STC1, STOM, TFF1, TM7SF2, TMSB15A, TPD52L1, TPP1, TSPAN13, UCP2,
VAT1, VDAC1, WDTC1, WFS1, YTHDF1, ZBTB18

Down-regulated or lower (34):
- PCBD1 (pterin-4 alpha-carbinolamine dehydratase 1)
- TOMM34 (translocase of outer mitochondrial membrane 34)
- SCG5 (secretogranin V)
- IGFBP7 (insulin like growth factor binding protein 7)
- KCNJ15 (potassium inwardly rectifying channel subfamily J member 15)
- TWF1 (twinfilin actin binding protein 1)
- CPE (carboxypeptidase E)
- DCK (deoxycytidine kinase)
- MECOM (MDS1 and EVI1 complex locus)
- KRT10 (keratin 10)
- NEFH (neurofilament heavy chain)
- DNAJC15 (DnaJ heat shock protein family (Hsp40) member C15)
- DUSP2 (dual specificity phosphatase 2)
- DKK1 (dickkopf Wnt signaling pathway inhibitor 1)
- IMPA1 (inositol monophosphatase 1)
- COL3A1 (collagen type III alpha 1 chain)
- S100A2 (S100 calcium binding protein A2)
- RPS4Y1 (ribosomal protein S4 Y-linked 1)
- TNFAIP6 (TNF alpha induced protein 6)
- HOXB7 (homeobox B7)
- PLBD1 (phospholipase B domain containing 1)
- PTPRN2 (protein tyrosine phosphatase receptor type N2)
- CDC20 (cell division cycle 20)
- H4C3 (H4 clustered histone 3)
- CDKN2C (cyclin dependent kinase inhibitor 2C)
- MSRA (methionine sulfoxide reductase A)
- KIF14 (kinesin family member 14)
- VGLL4 (vestigial like family member 4)
- GTPBP8 (GTP binding protein 8)
- TNFSF10 (TNF superfamily member 10)
- ID1 (inhibitor of DNA binding 1)
- HMGB2 (high mobility group box 2)
- EIF5 (eukaryotic translation initiation factor 5)
- GRAMD1C (GRAM domain containing 1C)

Gene set: LJP008 MCF7 24H-belinostat-0.12
